# SLC12A9

Organism: Homo sapiens
Source: CM4AI KOLF21J CRISPRi Gene Perturbation Atlas, Harmonizome

Up-regulated genes (282):
ABHD15, ABI3, ACKR1, ACP7, ACSL5, ACTA2, ADAT3, ADTRP, AGAP2, AGTR1, ALLC, ANKRD66, ANXA8, AP1M2, APOL3, ARHGAP30, ARHGEF15, ARL3, ATF7IP, ATP10B, ATP13A4, ATP1A2, ATP5PB, BIRC3, BLTP3A,
BMP3, BRDT, BRINP2, BSCL2, BTNL2, C11orf16, C11orf87, C11orf96, C17orf113, C1orf87, CAGE1, CBX8, CCDC171, CCDC195, CCDC42, CCDC50, CCL27, CD34, CD6, CDH5, CDKN2D, CEACAM8, CEP85L, CFAP65, CHRFAM7A,
CIBAR2, CLDN16, CLIP4, CLXN, CMPK2, CMTM2, COQ10B, CPSF4L, CRLF3, CSNK2A3, CXCL2, CYP27B1, CYP2A6, CYP3A4, DCAF12L1, DCAF4L1, DCTN3, DDN, DDX46, DLX4, DNASE1L2, DPF3, DUOX2, DYNAP, EBF2,
EBF4, ECM1, EML1, ENPP6, EPCIP, EPSTI1, F5, FABP12, FCER2, FCN3, FCRL5, FCRLB, FETUB, FGF6, FGR, FHIT, FLNC, FOXF2, GABARAPL2, GABRR1, GALNT11, GALP, GBP4, GDF9, GJD2,
GOLGA8T, GP2, GPR149, GPR179, GPRC5D, GRB10, GRM6, GSTM3, GTF2F1, GTSF1, H4C12, HCRT, HHEX, HINT1, HKDC1, HLA-DQA1, HMGCS2, HORMAD1, HSPB8, HTR2C, HTR3E, HUS1, ICAM2, IFI6, IL17B,
IMPA2, IMPG1, INHBB, INHBC, INSM1, IRF5, ITGA8, JPH2, KCNA2, KCNK4, KCNK7, KCNK9, KDM4D, KL, KNCN, LCNL1, LGALS4, LIG4, LOC124909439, LTBP2, LY6G5C, LY6G6D, MAN2B1, MAP7D2, MBOAT7,
MDFIC2, MEGF6, MEOX2, MIOX, MLANA, MLC1, MT1F, MTA1, MUC20, MUS81, MYBPHL, MYH6, MYMK, MYOT, NAPSA, NCCRP1, NCOR2, NDP, NDUFA11, NPPA, NRSN1, NUPR1, NUTM2F, NYAP2, OCM,
ODAPH, OLFM4, OPRK1, OR51I2, OR52P1, OR6C74, OR7C1, OTOP2, PAPOLB, PCDHA2, PCDHGA11, PCDHGB3, PCDHGC4, PDE6A, PDE8A, PDZRN4, PGM1, PHF3, PITX2, PKDREJ, PLCH2, PLGLB1, PNRC2, POGLUT3, POTEJ,
POU2F3, PPP1CB, PPP1R14D, PRAP1, PRDM16, PRG2, PROSER1, PTPRH, PYGO1, QRFP, RAB15, RAD50, RASSF8, RBM41, REXO4, RILPL1, RIPK4, RNF113B, RNF213, ROM1, ROPN1, RSAD2, RSPO3, S100A1, SCN2B,
SCNN1D, SCRT2, SENP5, SERPINI2, SGCG, SKOR1, SLC15A5, SLC22A16, SLC26A9, SLCO2B1, SMIM13, SNX10, SOST, SPACA7, SPATA22, SPDYE6, SPEF1, SPHKAP, SPMIP10, SRGN, SRPK2, SSTR1, STEAP4, STMN2, STRA8,
STRC, SUFU, SVOP, SYT17, TDRD9, TFRC, TIA1, TIMMDC1, TMA7B, TMEM179, TMEM40, TMEM82, TMPRSS11D, TNFRSF13B, TNFRSF9, TRIM58, TRIM77, TTC36, TTLL13, TTLL2, TUBA3D, TWIST1, UBIAD1, UPK3B, WDR87,
WIPF2, YAE1, YIPF7, ZMYND10, ZMYND15, ZNF316, ZNF746
